Organism: Mus musculus
Source: Enrichr library RNAseq Automatic GEO Signatures Mouse
Set type: genes differentially expressed between conditions of a GEO RNA-seq study

Up-regulated or higher (250):
Adap1, Adar, Adgb, Aldh3b1, Apobec3, Arhgap30, Arhgdib, Baiap2, Bak1, Bcl2a1b, Bst2, Capg, Card11, Card9, Ccdc88b, Ccl19-ps4, Ccl2, Ccl5, Ccr2, Ccr5, Cd300e, Cd3g, Cd44, Cd52, Cd53,
Cd74, Chil3, Clec12a, Clec7a, Clic1, Cmtm7, Coro1a, Coro2a, Cotl1, Crtam, Csf2ra, Ctps1, Ctsg, Ctss, Cxcl9, Cyba, Cybb, Cyfip2, Cyria, Cyth4, Dhx58, Dock2, Dok2, Dram1, Ehbp1l1,
Ehd4, Eif1a, Eif4ebp3, Elane, Evi2b, Evl, Fam111a, Fas, Fcer1g, Fcgr1, Fcgr4, Fermt3, Fgd2, Fgl2, Fgr, Flna, Foxa3, Fpr2, Fxyd5, Gbp2, Gbp2b, Gbp8, Gm13237, Gm15931, Gm5641,
Golt1b, Gpr65, Gsdmd, Gskip, Gvin1, H2-Aa, H2-Ab1, H2-D1, H2-DMa, H2-DMb1, H2-Eb1, H2-Q6, Hck, Hk3, Hmox1, Icam1, Ifi204, Ifi205, Ifi206, Ifi209, Ifi211, Ifi27, Ifi27l2a, Ifi27l2b, Ifi30,
Ifi35, Ikbke, Ikzf1, Il10ra, Il18bp, Il2rg, Irf5, Irf7, Irf8, Isg15, Itgal, Itgax, Itgb2, Kcnab2, Klra2, Lair1, Laptm5, Lcp2, Leo1, Lgals3, Lgals3bp, Lilrb4a, Lilrb4b, Lpl, Lsp1,
Ly6a, Ly6a2, Ly6c2, Ly6i, Ly86, Ly9, Lyz2, Marco, Mlkl, Mpeg1, Mpo, Ms4a4b, Ms4a4c, Ms4a6b, Ms4a6c, Mx1, Myo1f, Myof, Naaa, Napsa, Ncf1, Ncf2, Nckap1l, Nfam1, Nkg7,
Nop58, Ear2, Nrros, Oas1a, Oas1c, Oas1g, Oas2, Oas3, Oasl1, Oasl2, Otulinl, Panx1, Parvg, Pdcd1, Phf11a, Phf11b, Phf11d, Pik3cd, Pilra, Pim1, Pitpnm1, Pkm, Plac8, Plcg2, Pld4,
Plek, Plekha2, Plppr1, Pnp, Ppbp, Procr, Prss34, Psd4, Psmb8, Ptpn1, Ptpn6, Ptpn7, Ptprc, Pycard, Rab7b, Rab8b, Rac2, Rasa4, Rhoh, Rnase6, Rsad2, S100a11, S100a4, S100a6, Samhd1,
Sema4d, Serpina3f, Serpina3g, Sh3bgrl3, Shisa5, Sirpa, Sirpb1c, Slamf7, Slc11a1, Slc15a3, Slc1a5, Slc2a6, Slc45a3, Slfn1, Slfn2, Slfn4, Slfn8, Snx10, Sp110, Sp140, Spats2l, Spi1, Srxn1, Tagln2, Tap1,
Tbxas1, Tceal5, Tfec, Themis2, Tifab, Timp4, Tlr2, Tlr9, Tmem268, Tmsb10, Tmsb4x, Trac, Treh, Trem3, Treml4, Treml6, Trim30a, Tuba8, Tyrobp, Ubd, Usp18, Vim, Wars1, Xaf1, Zbp1

Down-regulated or lower (250):
2900026A02Rik, A1bg, Abca3, Abcd2, Abcd3, Abcg5, Abi3bp, Acaa1b, Acacb, Ackr5, Acot3, Acot4, Acsl1, Adamts13, Adcy6, Adgrf5, Adgrl4, Adtrp, Agxt, Aldh3a2, Alg10, Amdhd1, Angptl2, Angptl6, Ank,
Aqp1, Arhgef15, Arvcf, Aspg, Ass1, Atp6-ps, Azin1, Bag4, BC021891, Bdh1, Bmp2, Bmp5, Bmp6, C8g, Cadm3, Calcrl, Cavin2, Ccnd1, Cd300lg, Cdc42bpg, Cdh13, Ces1f, Chp2, Chuk, Clec14a,
Clec4g, Clmn, Col14a1, Colec10, Colec11, Coq10a, Crebl2, Cyp2a4, Cyp2c38, Cyp3a44, Cyp4b1, D130043K22Rik, Dbi, Dixdc1, Dlat, Dlc1, Dll4, Dmac2, Dock4, Dyrk1b, Ecm1, Eepd1, Ehd3, Ehhadh, Eif4ebp2,
Enpep, F8, Fabp1, Fabp5, Fads1, Fads2, Fchsd2, Fcna, Fgfr3, Fgfrl1, Fhip2a, Flcn, Flt4, Fnip1, Fnip2, Folr2, Fzd4, Gab1, Gabarapl1, Gadd45a, Gas1, Gm14735, Gm15801, Gm20431, Gm20683,
GM21750, Gm4735, Gm8783, Gpr146, Grsf1, Gsn, Gstt2, Hamp2, Hbs1l, Hectd2, Hjurp, Hmcn1, Hook2, Idh3b, Ids, Igfbp7, Impg2, Ireb2, Jade1, Jph1, Kcp, Kdr, Lama2, Lama4, Lamb2,
Lclat1, Lhfpl2, Lifr, Lipc, Lipg, Lpcat3, Lrp4, Ltbp4, Mapt, Marchf8, Mcm10, Hgf, Mims1, Mme, Mmrn2, mt-Nd4l, Mtrnr2l7, Mtss2, Mup-ps13, Mup-ps16, Mup16, Mup18, Mup19, Mup5, Mup7,
Myo10, Narf, Ndst1, Ndufs1, Nherf2, Nkd1, Npr1, Nr1d1, Nr1d2, Nr2f2, Ntn4, Oaf, Oit3, P2ry1, Pank1, Pccb, Pcdh12, Pcmtd1, Pde4c, Pdp2, Pgap1, Phlda1, Pitpnc1, Plekha6, Plscr4,
Pltp, Plxnc1, Plxnd1, Podxl, Polr3g, Prex2, Ptgds, Ptprb, Pxdn, Rasgrp3, Rassf6, Reln, Retreg2, Rgs3, Rmnd5a, Rnf103, Rnf125, Rnf152, Rnf186, RP23-218K15.5, Samd8, Scd1, Scnn1a, Sec31b, Sel1l3,
Sema6a, Sgms2, Slc16a11, Slc1a2, Slc22a26, Slc5a6, Slc60a2a, Slco1a1, Smad9, Snrk, Sprn, Stab2, Sult1c2, Syde2, Syt1, Tbc1d9b, Teddm2, Tek, Tfdp2, Tgfbr3, Tiam2, Tlcd1, Tmem131l, Tmem204, Tns2,
Tnxb, Tom1l1, Tpbgl, Tsc1, Ttc28, Ttc3, Ttc39b, Txnrd2, Ube2h, Ubr2, Ugt1a5, Ugt2b37, Ugt3a1, Uox, Ushbp1, Usp28, Vegfa, Vipr1, Wdtc1, Yes1, Zbed6, Zfp395, Zfp704, Zfp871, Zfta

Gene list: Pair-Feeding Lcmv Cl13 Infected GSE123684 1
Study: GSE123684
